Auranofin_LS 180
Homo sapiens, Harmonizome dataset Tahoe Therapeutics Tahoe 100M Perturbation Atlas

Auranofin perturbation in LS 180 cell line (Tahoe Therapeutics)

Set type: drug perturbation
Association: gene-drug perturbation associations by differential expression of gene following drug perturbation
Measurement: gene expression by RNA-seq

Increased expression (100):
EIF1 PTMA FTL GOLGA4 GAPDH RPS6 FAM13A AREG EREG VEGFA PABPC1 TXNIP FTH1 NPM1 GDF15 RNF145 S100P MDM2 DDIT4 RPS19 RBPJ RPS12 ESYT2 P4HA1 MED13L
RPS3 LDHA RPL23 RPL12 HSPD1 UBA6 KIF5B HSP90AB1 NDRG1 WAC B2M RAB6A RPL36 RPLP1 ZFAND3 EPCAM PRRC2C PNISR WDR45B RPLP2 TAF1D EEF2 RPL11 SETD5 RPL18
RBM39 RPL37A TMSB10 OGA ZNF292 SRP54 KDM3A STRN3 ZMYM2 GARS1 RAB3GAP1 PPP2R2A PCBP2 RPL17-C18orf32 TXNRD1 EZR KMT2E DSCAM GPCPD1 HNRNPH1 RAB1A NAMPT HSPA9 RPS27 MATR3
TMF1 RSRC2 MXI1 KDM6A ATF4 NUP58 ZFC3H1 ITPRID2 DERA GADD45A RLF ARID4B USP3 RPL10A TNFRSF10B PTBP3 PERP GCLC SEC23A HSD17B12 HELZ COPA MUC6 GSK3B PLAUR

Decreased expression (100):
NPSR1, CD55, SLC12A2, NALF1, VCL, ATP1B1, GMDS, CEMIP, ALCAM, HSP90AA1, MYO1E, EXT1, AGAP1, PTPRK, ANTXR2, GRIN2B, PDE4D, FHIT, CADPS, CCSER1, AHNAK, GREB1L, SLC35F3, LPP, PDLIM5,
IMMP2L, SAMD5, PATJ, SMYD3, RAD51B, MAML3, FAT1, PIGR, ACTN4, ACTG1, DIAPH2, ONECUT3, GPHN, ZBTB20, PSD3, EGFR, POF1B, SLCO1B3-SLCO1B7, SPTBN1, PALLD, FOXP1, PARD3B, EXOC4, PPP3CA, MAML2,
HSP90B1, TRAPPC9, CCND1, ZSWIM6, MECOM, PITPNC1, TAS2R14, NRXN3, PTPRB, ROCK2, FRMD5, DENND1A, PTPRG, ABR, TPM4, MBNL1, APBB2, ITPR2, SH3D19, RNF217, LAMA4, CUX1, NAALADL2, SPTAN1, MYO1D,
RABGAP1L, SNTB1, PLCB1, BCAT1, LRBA, GPR39, ATXN1, TPM1, NAB1, SLC5A3, TPT1, SYNE2, B4GALNT3, DDX5, EIF4G3, SLC38A2, PKP2, DLGAP1, MTAP, PCDH9, EHBP1, KANK1, MSI2, TNS4, ETV6
